# Filgotinib_NCI-H1573

Organism: Homo sapiens
Source: Harmonizome dataset Tahoe Therapeutics Tahoe 100M Perturbation Atlas
Set type: drug perturbation
Association: gene-drug perturbation associations by differential expression of gene following drug perturbation
Measurement: gene expression by RNA-seq

Filgotinib perturbation in NCI-H1573 cell line (Tahoe Therapeutics)

Increased expression (100):
- GAPDH (glyceraldehyde-3-phosphate dehydrogenase)
- EGFR (epidermal growth factor receptor)
- SEMA3C (semaphorin 3C)
- ASPH (aspartate beta-hydroxylase)
- LMO7 (LIM domain 7)
- HSP90B1 (heat shock protein 90 beta family member 1)
- GPRC5A (G protein-coupled receptor class C group 5 member A)
- THSD4 (thrombospondin type 1 domain containing 4)
- ERRFI1 (ERBB receptor feedback inhibitor 1)
- PDE4D (phosphodiesterase 4D)
- MCL1 (MCL1 apoptosis regulator, BCL2 family member)
- PKM (pyruvate kinase M1/2)
- ITGB1 (integrin subunit beta 1)
- LDHA (lactate dehydrogenase A)
- DOCK5 (dedicator of cytokinesis 5)
- GRAMD1B (GRAM domain containing 1B)
- PDLIM5 (PDZ and LIM domain 5)
- FTH1 (ferritin heavy chain 1)
- CPE (carboxypeptidase E)
- MYOF (myoferlin)
- VCL (vinculin)
- ATP2B1 (ATPase plasma membrane Ca2+ transporting 1)
- PTPRM (protein tyrosine phosphatase receptor type M)
- CD55 (CD55 molecule (Cromer blood group))
- ARIH1 (ariadne RBR E3 ubiquitin protein ligase 1)
- ERO1A (endoplasmic reticulum oxidoreductase 1 alpha)
- SCEL (sciellin)
- LAMA4 (laminin subunit alpha 4)
- CXCL8 (C-X-C motif chemokine ligand 8)
- MAML3 (mastermind like transcriptional coactivator 3)
- GNPDA1 (glucosamine-6-phosphate deaminase 1)
- IGFBP5 (insulin like growth factor binding protein 5)
- SRGAP1 (SLIT-ROBO Rho GTPase activating protein 1)
- PHLDA1 (pleckstrin homology like domain family A member 1)
- INTS6 (integrator complex subunit 6)
- BCAR3 (BCAR3 adaptor protein, NSP family member)
- PM20D1 (peptidase M20 domain containing 1)
- ANXA2 (annexin A2)
- SHANK2 (SH3 and multiple ankyrin repeat domains 2)
- JMJD1C (jumonji domain containing 1C)
- FNDC3B (fibronectin type III domain containing 3B)
- NABP1 (nucleic acid binding protein 1)
- DSPP (dentin sialophosphoprotein)
- RIMS2 (regulating synaptic membrane exocytosis 2)
- CEACAM6 (CEA cell adhesion molecule 6)
- ENO1 (enolase 1)
- TSC22D2 (TSC22 domain family member 2)
- NR3C1 (nuclear receptor subfamily 3 group C member 1)
- AKAP13 (A-kinase anchoring protein 13)
- VMP1 (vacuole membrane protein 1)
- MACF1 (microtubule actin crosslinking factor 1)
- DSCAM (DS cell adhesion molecule)
- SMYD3 (SET and MYND domain containing 3)
- EGR1 (early growth response 1)
- HSP90AA1 (heat shock protein 90 alpha family class A member 1)
- P4HB (prolyl 4-hydroxylase subunit beta)
- LAMC2 (laminin subunit gamma 2)
- LRBA (LPS responsive beige-like anchor protein)
- HERC4 (HECT and RLD domain containing E3 ubiquitin protein ligase 4)
- ABL2 (ABL proto-oncogene 2, non-receptor tyrosine kinase)
- TJP1 (tight junction protein 1)
- PABPC1 (poly(A) binding protein cytoplasmic 1)
- IMMP2L (inner mitochondrial membrane peptidase subunit 2)
- SLC38A2 (solute carrier family 38 member 2)
- ACTG1 (actin gamma 1)
- TRAPPC9 (trafficking protein particle complex subunit 9)
- FOXP1 (forkhead box P1)
- MYO1E (myosin IE)
- GSK3B (glycogen synthase kinase 3 beta)
- SLTM (SAFB like transcription modulator)
- PLS3 (plastin 3)
- NTN4 (netrin 4)
- PHLDB2 (pleckstrin homology like domain family B member 2)
- FZR1 (fizzy and cell division cycle 20 related 1)
- ZSWIM6 (zinc finger SWIM-type containing 6)
- IGFBP3 (insulin like growth factor binding protein 3)
- KRT18 (keratin 18)
- P4HA1 (prolyl 4-hydroxylase subunit alpha 1)
- S100A10 (S100 calcium binding protein A10)
- NAALADL2 (N-acetylated alpha-linked acidic dipeptidase like 2)
- AKAP9 (A-kinase anchoring protein 9)
- CD163L1 (CD163 molecule like 1)
- MSN (moesin)
- APLP2 (amyloid beta precursor like protein 2)
- LOC112694756 (uncharaterized LOC112694756)
- LGALS12 (galectin 12)
- PRKCA (protein kinase C alpha)
- AREG (amphiregulin)
- SAMD4A (sterile alpha motif domain containing 4A)
- EFNA5 (ephrin A5)
- NR4A3 (nuclear receptor subfamily 4 group A member 3)
- NPAS2 (neuronal PAS domain protein 2)
- BLZF1 (basic leucine zipper nuclear factor 1)
- LPP (LIM domain containing preferred translocation partner in lipoma)
- RALGAPA2 (Ral GTPase activating protein catalytic subunit alpha 2)
- TES (testin LIM domain protein)
- CAV1 (caveolin 1)
- RAPGEF2 (Rap guanine nucleotide exchange factor 2)
- NR4A1 (nuclear receptor subfamily 4 group A member 1)
- CTBP2 (C-terminal binding protein 2)

Decreased expression (100):
- STAT1 (signal transducer and activator of transcription 1)
- TPT1 (tumor protein, translationally-controlled 1)
- PTGS2 (prostaglandin-endoperoxide synthase 2)
- NAMPT (nicotinamide phosphoribosyltransferase)
- ANKRD10 (ankyrin repeat domain 10)
- SEMA4B (semaphorin 4B)
- AKR1C1 (aldo-keto reductase family 1 member C1)
- RPS24 (ribosomal protein S24)
- RNF213 (ring finger protein 213)
- CAMTA1 (calmodulin binding transcription activator 1)
- PARP14 (poly(ADP-ribose) polymerase family member 14)
- SOD2 (superoxide dismutase 2)
- ARFGEF2 (ARF guanine nucleotide exchange factor 2)
- HSPA5 (heat shock protein family A (Hsp70) member 5)
- PPFIA1 (PPFI scaffold protein A1)
- MT2A (metallothionein 2A)
- H1-0 (H1.0 linker histone)
- RPL34 (ribosomal protein L34)
- B2M (beta-2-microglobulin)
- HLA-B (major histocompatibility complex, class I, B)
- MARF1 (meiosis regulator and mRNA stability factor 1)
- RPL35A (ribosomal protein L35a)
- TAF1D (TATA-box binding protein associated factor, RNA polymerase I subunit D)
- GM2A (ganglioside GM2 activator)
- TRIM56 (tripartite motif containing 56)
- EIF1 (eukaryotic translation initiation factor 1)
- NDE1 (nudE neurodevelopment protein 1)
- EIF2AK2 (eukaryotic translation initiation factor 2 alpha kinase 2)
- SERPINB1 (serpin family B member 1)
- SP100 (SP100 nuclear body protein)
- KDM3A (lysine demethylase 3A)
- LAMB3 (laminin subunit beta 3)
- ADAR (adenosine deaminase RNA specific)
- IFIH1 (interferon induced with helicase C domain 1)
- ATP1B1 (ATPase Na+/K+ transporting subunit beta 1)
- SEPTIN2 (septin 2)
- DDX5 (DEAD-box helicase 5)
- KANSL1 (KAT8 regulatory NSL complex subunit 1)
- ARL6IP1 (ARL6 interacting reticulophagy regulator 1)
- SQSTM1 (sequestosome 1)
- WDR45B (WD repeat domain 45B)
- SMAD3 (SMAD family member 3)
- PNISR (PNN interacting serine and arginine rich protein)
- NGLY1 (N-glycanase 1)
- ABLIM1 (actin binding LIM protein 1)
- MX1 (MX dynamin like GTPase 1)
- RPS21 (ribosomal protein S21)
- HNRNPU (heterogeneous nuclear ribonucleoprotein U)
- PPP6R3 (protein phosphatase 6 regulatory subunit 3)
- MAP3K4 (mitogen-activated protein kinase kinase kinase 4)
- ZFR (zinc finger RNA binding protein)
- IER3 (immediate early response 3)
- UBE2O (ubiquitin conjugating enzyme E2 O)
- RPL37A (ribosomal protein L37a)
- NFE2L2 (NFE2 like bZIP transcription factor 2)
- USP9X (ubiquitin specific peptidase 9 X-linked)
- RIGI (RNA sensor RIG-I)
- IFNAR2 (interferon alpha and beta receptor subunit 2)
- OAS3 (2'-5'-oligoadenylate synthetase 3)
- RNF169 (ring finger protein 169)
- RPS8 (ribosomal protein S8)
- ZMYND8 (zinc finger MYND-type containing 8)
- ZNFX1 (zinc finger NFX1-type containing 1)
- SLC38A1 (solute carrier family 38 member 1)
- SLC6A6 (solute carrier family 6 member 6)
- ARF1 (ARF GTPase 1)
- KIAA1217 (KIAA1217)
- PPTC7 (protein phosphatase targeting COQ7)
- PMP22 (peripheral myelin protein 22)
- IFNGR2 (interferon gamma receptor 2)
- TPTEP2-CSNK1E (TPTEP2-CSNK1E readthrough)
- ZNF217 (zinc finger protein 217)
- ANKLE2 (ankyrin repeat and LEM domain containing 2)
- RAD21 (RAD21 cohesin complex component)
- TKT (transketolase)
- MSMO1 (methylsterol monooxygenase 1)
- SLC25A37 (solute carrier family 25 member 37)
- KLRD1 (killer cell lectin like receptor D1)
- ABCC1 (ATP binding cassette subfamily C member 1 (ABCC1 blood group))
- OGA (O-GlcNAcase)
- NPC1 (NPC intracellular cholesterol transporter 1)
- PNPT1 (polyribonucleotide nucleotidyltransferase 1)
- DDX60 (DExD/H-box helicase 60)
- DENND4A (DENN domain containing 4A)
- KDM7A (lysine demethylase 7A)
- SENP5 (SUMO specific peptidase 5)
- RPS27A (ribosomal protein S27a)
- GPAT3 (glycerol-3-phosphate acyltransferase 3)
- PLSCR1 (phospholipid scramblase 1)
- RPL26 (ribosomal protein L26)
- LUC7L3 (LUC7 like 3 pre-mRNA splicing factor)
- IFI44L (interferon induced protein 44 like)
- CNNM2 (cyclin and CBS domain divalent metal cation transport mediator 2)
- TMSB10 (thymosin beta 10)
- ARHGAP5 (Rho GTPase activating protein 5)
- ZFC3H1 (zinc finger C3H1-type containing)
- SREBF2 (sterol regulatory element binding transcription factor 2)
- DDX60L (DExD/H-box 60 like)
- ATG14 (autophagy related 14)
- PGK1 (phosphoglycerate kinase 1)
